Organism: Rattus norvegicus
Source: Enrichr library DrugMatrix
Set type: genes differentially expressed in rat or human cells and tissues after a compound
Resource: https://ntp.niehs.nih.gov/drugmatrix/

Up-regulated or higher (300):
Abcc4, Abhd14b, Acaa1b, Acaa2, Acox1, Acp2, Acsl3, Acss2, Acta2, Add3, Adh1c, Adss2, Agxt2, Aif1, Ak3, Akr1b15, Akr7a3, Ankrd13c, Apoe, Atp1b3, Atp2b1, Atp5mc3, Atp5pb, Atp6ap2, Atp6v1a,
Atp6v1c1, Avpr2, Baz1b, Brd2, Btf3, C1qa, C1qb, C1qbp, C1qc, Canx, Casr, Ccdc47, Cd63, Cd74, Cdk19, Cdk20, Cdv3l1, Cisd1, Clcn1, Cltrn, Cog4, Col4a1, Copb2, Cotl1, Cox18,
Cp, Cpd, Cpne3, Cryab, Csnk1d, Ctsd, Ctsh, Ctsl, Ctss, Cubn, Cx3cl1, Cxxc5, Cyp4a8, Dcn, Ddit4l, Ddx6, Dio1, Ehhadh, Eif5, Elovl1, Epcam, Ephx1, Eps8, Ethe1, F3,
Fam107b, Fars2, Fbp1, Fmo1, Fth1, Furin, Fxyd2, Gars1, Gclc, Gclm, Gda, Glyatl2, Gng13, Golga7, Gpx2, Gpx3, Grhpr, Gsr, Gstm1, Gsta3, Gstp1, Gstt1, Gstt3, Guk1, Hadh, Hand1,
Hddc3, Herpud1, Hmgb2, Hnrnpk, Hoga1, Hspa2, Hspa5, Iah1, Iars1, Ibsp, Idh3g, Igfbp3, Igfbp5, Ip6k1, Irf2bpl, Irf7, Irf9, Isg20l1, Kcna2, Kiaa1191, Klf9, Kti12, Kynu, Lad1, Lamp2,
Lgals3bp, Lman1, LOC100910973, LOC120101643, LOC302085, LOC685548, Lrp2, Lrpap1, Lrpprc, Lsm5, Lsp1, Lypla2, Lyz2, Maf, Magt1, Manf, Mccc1, Med25, Mfn2, Mgp, Mif, Mlycd, Mmp9, Mrfap1, Mrps30,
Mrps5, Mterf4, Nat8f3, Ndrg1, Ndufb10, Ndufb11, Ndufb8, Nit1, Nomo1, Npm1, Nprl2, Nr1h4, Nr2f2, Nsmaf, Oas1k, Odc1, Osgin1, P4hb, Pabir1, Pah, Palm2akap2, Paxx, Pccb, Pck1, Pcmtd2,
Pdia3, Pdk2, Perp, Pgk1, Pitpnb, Pkd2, Pklr, Plcg1, Plpp3, Plpp6, Pmp22, Pnpla2, Pnrc1, Ppargc1a, Ppfia4, Ppp2ca, Ppp2r1b, Ppp3ca, Prelid1, Prlr, Prss8, Psat1, Psma1, Psma6, Psmc5,
Psmd4, Pttg1ip, Pum2, Pxmp4, Pyroxd2, Rab6a, Rapgef5, Rassf5, Rbm39, Ren, Retsat, Rin2, Rnf5, Rpl23, Rpl6, Rps19, Rps20, Rps5, Rps6, Rps8, Rraga, RT1-Da, Sap18, Sars1, Sdcbp,
Sec31a, Selenop, Serp1, Serping1, Sert1, Shmt2, Slc17a5, Slc22a12, Slc22a2, Slc25a10, Slc25a25, Slc25a30, Slc25a45, Slc27a2, Slc28a1, Slc29a3, Slc38a2, Slc3a1, Slc4a4, Slc7a7, Slpi, Smad5, Smc3, Snw1, Son,
Sparc, Spcs3, Sptbn1, Srrm1, Srsf5, Ssna1, Stat3, Stradb, Stt3b, Taf4, Tagln2, Tcea3, Tcp1, Tent4b, Tepsin, Thada, Tln1, Tmbim6, Tmem176a, Tmem205, Tmem252, Tmem50a, Tmlhe, Tns1, Tpcn1,
Tpd52l2, Tprg1l, Tpt1, Tram1, Trir, Tsc22d1, Tsku, Txn1, Txnip, Tyrobp, Ube2b, Usp18, Usp21, Usp5, Vapb, Vim, Vps25, Wbp1l, Wbp2, Wdr36, Wsb2, Zc3h15-ps3, Zeb1, Zmynd8

Down-regulated or lower (300):
Aadat, Abcb10, Acadl, Acadm, Acat1, Acsl4, Acy1, Ahcy, Aifm1, Akr1a1, Aldh6a1, Amfr, Anapc11, Anapc2, Anpep, Apoo, Arl2bp, Arl6ip5, Arpin, Ash2l, Aspa, Atp1b1, Atp5f1a, Atp5f1c, Atp5f1d,
Atp5mc1, Atp5mc2, Atp5mf, Atp5po, Atp6v0b, Atp6v0e2, Atp6v1h, Babam2, Banf1, Bckdhb, Bkgd, Bnip3l, Bola3, Bri3, C13h1orf116, C18h18orf32, C1h11orf58, C5h1orf210, Calb1, Calm2, Calml4, Cct2, Cdh1, Cela1, Cfl1,
Chchd3, Chkb, Chpt1, Churc1, Ciao2a, Clta, Clybl, Cmbl, Cops9, Cox14, Cox5a, Cox7b, Cryz, Cstb, Cul3, Cxcl12, Cyb5a, Cycs, Cyp2e1, Dctn5, Dcxr, Defb1, Dnaja2, Dnpep, Dnttip2,
Dpp4, Dpp7, Dram2, Dusp11, Dusp7, Echdc2, Ednrb, Eef1b2, Egf, Eif2s1, Eif3h, Emc10, Esd, Espn, Etfb, Faap24, Fahd2a, Fam120a, Fam20c, Fbxl5, Fbxo22, Fhl1, Fibp, Flna, Fmc1,
Gatad1, Gatm, Ggh, Glod5, Glul, Grpel1, Gsta2, Hao2, Hmgb1, Hsd17b10, Hspe1, Htra1, Hypk, Id2, Immt, Inhbe, Itgb1, Itm2c, Ivns1abp, Kdelr1, Kgd4, Khk, Kifc1, Pnp, Krcc1,
Krt7, Lactb2, Lamb1, Lamtor2, Ldhal1, Ldhb, LOC103690178, LOC690109, Lsm14a, Lypla1, Macrod1, Mcee, Mcrip2, Mdh2, Mesd, Micos10, Mpc1, Mrpl16, Mrpl17, Mrpl28, Mrpl32, Mrpl41, Mrpl53, Mrps14, Mrps23,
Mrps28, Mrps7, Msrb1, Mtch2, Mtx2, Naxd, Naxe, Ncbp1, Ndfip1, Ndufaf8, Ndufs2, Ndufs6, Ninj1, Nlgn2, Nop10, Npc2, Nptxr, Nudt4, Pacc1, Papss1, Park7, Pcolce, Pdcd6, Pdcd6ip, Pfdn1,
Pfdn5, Pgap6, Pgrmc1, Phpt1, Pkig, Pld2, Pop5, Popdc2, Ppa1, Ppp1ca, Ppp1cb, Ppp1r36, Prph, Prxl2b, Psma4, Psmb3, Psmb4, Psmb7, Psph, Ptgr2, Pts, Rab11a, Rab17, Rab5if, Ran,
Rbis, Rbp1, RGD1561181, RGD1565157, RGD1565889, Rida, Rpl21, Rpl29, Rpl32, Rpl35a, Rpl39, Rps10, Rps11, Rps15, Rps17, Rps3a, Rps7-ps20, Rpsa, Rtcb, Rtl8a, Rufy1, S100a1, S100a16, Samm50, Sccpdh,
Scoc, Sdhb, Sdhd, Sec23b, Selenof, Sephs1, Sephs2, Septin2, Serf2, Sertad1, Sesn1, Slc25a3, Slc25a4, Slc2a1, Slc2a5, Slc30a9, Slc6a8, Slc7a12, Slco1a8, Snn, Snrpb, Sod1, Sorbs1, Sostdc1, Spag9,
Sparcl1, Stmn1, Stmp1, Sult1c2a, Tagln, Tarbp2, Tbc1d14, Tfam, Tff3, Tfrc, Tgoln2, Timm10, Timm13, Tm9sf2, Tmed10, Tmed7, Tmem126a, Tmem134, Tmem147, Tmem14c, Tmem150a, Tmem183a, Tmem256, Tnc, Tomm20,
Trappc2, Tsen34, Tst, Tubb4b, Txndc12, Ube2r2, Ubl3, Ubxn6, Umod, Upb1, Uqcc2, Uqcrc2, Uqcrh, Uso1, Vdac2, Vdac3, Vegfa, Xylb, Ybx1, Yipf1, Zdhhc1, Zfand6, Zfx, Zfyve21, Znrf1

Gene set: Carbon Tetrachloride-1175 mg/kg in Corn Oil-Rat-Kidney-1d
